Organism: Homo sapiens
Source: Enrichr library L1000 Kinase and GPCR Perturbations
Set type: genes differentially expressed after knockdown, knockout, mutation or overexpression of the named gene
Resource: https://clue.io/

Up-regulated or higher (300):
ABCC5, ABL2, ACKR4, ACSL6, ADAM3A, ADAMTS2, ADARB1, ADRB1, ALDH4A1, ALDOA, ALX4, ANKRD34C, ANKRD55, ANP32CP, AOAH, AP5M1, APOBR, APOL1, APOL3, ARHGEF15, ASPH, ATF3, ATG10, ATP11B, ATXN3L,
AVPR1A, AVPR1B, B4GALT4, BRSK2, BTK, BTRC, C8G, CADPS, CAPN2, CBX5, CBY1, CCDC81, CCDC87, CCNO, CCPG1, CD44, CD80, CHAT, CHRM4, CHRNA10, CIITA, CMKLR1, COL4A1, COPG2IT1, CR1,
CRACDL, CRHR1, CSNK2A2, CTAG2, CTPS2, CTSZ, CYP26B1, DBT, DDX18, DENND6B, DGCR8, DHCR7, DIPK2B, DKFZP434C153, DRC4, EEA1, EN2, EPO, EVL, FBXO38, FBXW10B, FCAR, FGD2, FGF20, FLT4,
FN1, FRMPD4, FSHR, FXR1, GALNT8, GATC, GFM1, GHR, GNG3, GPKOW, GPR50, GPR85, GPSM3, GRM2, GSN-AS1, GTF2A1, GUCA2B, GUCY1A2, H3C1, H3C6, H4C13, H4C6, HBBP1, HCN4, HECW1,
HERC2, HES2, HFE, HMBOX1, HOXB7, HRH1, HSPA9, HSPB1, HTR2A, IFNAR2, IFT122, IL27RA, INSL5, INVS, IPCEF1, IQSEC2, IREB2, ITGB1, ITGB3, ITPKC, JPH3, KAT8, KATNIP, KCNH6, KCTD17,
KDELR3, KDM5A, KIAA0319, KIAA0930, KIF17, KIF5A, KLF11, KLHL24, KMO, KMT2D, KRT12, LDLR, LGI2, LILRP2, LINC00328, LINC00574, LINC01558, LINC01711, LINC02249, LOC100170939, LOC100272216, LOC100507164, LOC79999, LPAR2, LPAR4,
MAFF, MAGEB1, MANBA, MAP4K3, MC3R, MGAT3, MID1, MINDY2, MIP, MIS18BP1, MMP8, MOGAT2, MRNIP, MT3, MTMR8, MYH4, MYO5A, N4BP2L2-IT2, NARF, NDRG4, NFATC1, NOL8, NPBWR2, NPFF, NR1H2,
NR5A1, NR6A1, NTN1, NTRK2, NUDT2, NUP62CL, OCLM, OCM2, OLA1, OMD, OR52A1, OR7A17, OR7E47P, ORC5, OSBPL1A, P2RY6, PAMR1, PDC, PDE6G, PDGFA, PER1, PEX6, PHF10, PIGR, PIK3CB,
PIN1P1, PKD1L1-AS1, PKD2L2, PLA2G10, PLA2G2E, PLCH1, PMS2P4, PNPLA4, PPARA, PPFIBP1, PRAMEF12, PRDM9, PRKAR1B, PRKG1, PRMT8, PRPH2, PSG4, PSMD9, PTH2R, PURG, PXDC1, PZP, RAB6A, RARRES1, RBMX2,
RGR, RHCE, RHD, RNF17, RNF19B, RPA2, RPS6, RXFP3, SAA3P, SATB1, SDHD, SERGEF, SF3B2, SIDT1, SIGLEC15, SIKE1, SLC19A4P, SLC1A5, SLC25A21, SLC29A1, SLC48A1, SLC5A7, SLC68A1, SLC6A5, SLC7A10,
SMURF1, SNAPC4, SND1, SRY, ST8SIA3, STEEP1, STK3, STX2, SYK, TAB1, TAF1B, TBC1D30, TEX13B, THG1L, THPO, TLR2, TMT1A, TNFSF18, TNP2, TOPORS, TPT1P8, TRAF3IP3, TRIM29, TRIM3, TRMT9B,
TSHZ2, TUB, UBR2, UTP14A, VDAC1, WASF2, WBP2, WRNIP1, XYLT2, ZBED4, ZBTB22, ZEB2, ZFP69B, ZIC4, ZNF107, ZNF136, ZNF204P, ZNF205-AS1, ZNF280B, ZNF324, ZNF33B, ZNF460, ZNF7, ZPR1P1, ZXDB

Down-regulated or lower (300):
A2M, ABCB8, ACAD8, ACADVL, ACP1, ADGRA2, ADGRE5, ADM, ADPRH, AIMP2, ALG12, ALKBH4, ALX3, AMIGO2, AMOTL2, AMZ2, ANKRD1, ANXA1, ANXA2, ANXA4, AP4S1, APEX1, ARMH3, ASB1, ATP5F1E,
ATP5MG, ATP6V1F, ATRAID, AVL9, BARD1, BAZ2B, BCKDHB, BCKDK, BLZF1, BORCS6, BRF1, C2orf42, CABP2, CACNB3, CADM4, CALB2, CAMK1, CARD10, CAV1, CBLB, CCDC9, CCN2, CCT5, CD24, CD63,
CD9, CDC25B, CEBPB, CHRD, CHRNA4, CIAO2B, CLASP2, CLDN3, CLDN9, CMAS, CNGB3, CNPY4, COA3, COL4A4, COQ3, COTL1, CPE, CPNE7, CTSL, CUEDC2, CUTC, DBI, DCPS, DDX47, DECR2,
DENND1B, DGUOK, DIAPH3, DIO1, DIS3, DNAJC24, DOK4, DPF3, DPY19L1, DPYSL2, DPYSL4, DUSP6, DZIP3, EIF4G2, EMC8, ENOPH1, ERCC6L, EXOSC1, FANCC, FGF17, FICD, FKBP4, FKTN, FOXC2, FOXM1,
FPGS, GDF2, GGA2, GJA1, GLI2, GLRX3, GMEB1, GNAS, GOLM1, GPC5, GRIK1, GRTP1, GSC2, HDAC6, HGFAC, HIGD1A, HLA-DMA, HMOX1, HSP90AA1, HTR1A, IDH1, IDI2-AS1, IFNA5, IGLV6-57, IPO7,
ITFG2, KCNAB3, KCNC2, KCNJ16, KDM1A, KDM4D, KDM5D, KIFC3, KLHDC4, KPNA2, KPTN, KRR1, KRT23, KRT81, LCAT, LCT, LIMK1, LMO1, LOC100129250, LOC440434, LOC730227, LOXL2, LRRC20, LSM1, LYPLA2,
MACROH2A2, MAP3K6, MAP3K9, MATCAP2, MEIS2, MIR600HG, MIS12, MLF2, MRPL13, MRPS14, MRPS34, MTHFR, MTNAP1, MTRR, MUS81, MVB12B, MYF5, MYOG, NAGLU, NAP1L4, NCOR2, NDUFAF1, NDUFAF3, NECAB3, NFIB,
NFIC, NIN, NIT2, NOL12, NT5E, NUBP2, NUCLEOLIN, OPRK1, OR10C1, OTUD3, PALB2, PARD3, PCDHA10, PCNX2, PDCD1, PDE3A, PGPEP1, PHACTR4, PI4K2A, PIAS4, PLEKHA1, PLEKHA5, PLEKHM1, PLXNA2, POLDIP2,
POLR2E, POLR2L, PPIB, PPIEL, PPP6R3, PRELID3A, PRLR, PRM1, PRSS2, PRSS23, PRSS3, PRX, PSMB5, PSMB6, PSMD11, PTPA, PXDN, R3HDM4, RAB29, RAD51AP1, RBBP9, RBM19, RBM34, RGCC, RLIG1,
RMND5A, RND3, ROS1, RPS4Y1, RPS7, RSU1, SALL1, SCGB1D2, SCGB2A1, SDC1, SEPTIN9, SETD1A, SETD2, SGK1, SGSH, SH2D1A, SLC25A1, SLC25A42, SLC37A4, SLC38A1, SLC3A1, SMAD1, SMAD6, SMARCA1, SMC1A,
SMPDL3B, SMURF2, SNRPA, SNX17, SPON2, SQSTM1, SSB, STK25, STMN3, STRA6, SYDE1, TARBP2, TBR1, TBX10, TGIF2, THNSL1, THOP1, TIMP1, TMEM121, TMEM134, TMPO, TNFRSF1A, TNPO3, TRBC2, TRIM62,
TRMT61B, TSC22D2, TSPAN12, TYRO3, UBE2H, UBE4B, UBL4A, UCHL3, URM1, USH2A, UTP20, VPS26C, VPS9D1, XPO4, YJU2, ZBP1, ZDHHC6, ZFTRAF1, ZMYND11, ZNF148, ZNF219, ZNF22, ZNF334, ZNF358, ZWINT

Gene set: GABBR1 knockdown 96h A549
